# RBM8A

Organism: Homo sapiens
Source: CM4AI KOLF21J CRISPRi Gene Perturbation Atlas, Harmonizome

Up-regulated genes (445):
CHPF, LMO2, DNAJB13, STC2, CLCN3, RASGEF1A, TMEM54, SLC27A6, CAMK1D, CFAP144, KBTBD4, ITPRIPL2, MZB1, HAUS3, PRMT2IP, MYLK3, GRAMD2B, FRMD4A, NDOR1, SUSD5, CIART, MOB3A, AKNA, MXD3, TBC1D12,
SMIM47, AGAP5, LNX1, PEAR1, EFNA5, RAVER1, ACVR1C, LRP3, ZNF443, ZNF736, ZNF689, CDCA7, CYP51A1, RIT2, TSSC4, ING3, OR2H2, PDE6B, FZD4, SLC25A29, GSR, UNC93B1, KITLG, SEC14L4, ACTR5,
KIF11, ZNF799, CIC, GGH, ENKUR, LHFPL3, PPP1R15A, TSPAN17, TRAF2, ARHGEF17, SHFL, NHEJ1, MPP1, DMGDH, SCMH1, MYCL, TBL2, MAGEL2, ZNF664, ERN1, NOC4L, ZNF222, NCOA6, CACNG5, H2BC9,
NBPF9, CNEP1R1, BOP1, PRRG3, RCN3, CCDC102B, CYP1B1, SLITRK1, TSACC, DNAL1, ZNF500, CYP46A1, BIRC2, NEURL4, GLRX5, UNC5A, PCGF3, H2BC21, ZNF354A, PREX1, FEM1C, PRDM14, SAP30L, ZNHIT2, ING5,
ARL17B, JOSD2, PIGH, BRD3OS, EFNB3, EPHX2, AKR1E2, CLEC4G, AKR1C1, ZNF227, SLC26A6, PDE6G, COL21A1, FAM229A, SIGLEC11, DEUP1, PTPRA, RBFOX3, GHDC, CRYM, SLC10A7, DCAF12L1, ARTN, PRR19, DOLK,
TMEM242, ADGRE5, BAK1, GARIN2, COMMD3, S1PR5, CNPPD1, RNF39, PDLIM4, CPEB1, NUMB, DARS2, ZNF540, TPRN, ZBTB17, LMBR1, PMM1, BCL2L2, DUSP11, METTL18, GADD45A, SNRNP27, MEI1, EOGT, PROSER3,
CDK15, CHRDL1, C16orf46, PFKFB4, PRAF2, HSD3B7, PPM1J, MACIR, PIGC, MROH5, SAMD14, PLEKHF1, RNF43, PMS2, ST3GAL1, TAP2, ACSBG2, REEP5, GUCA1A, WDR90, FAM174A, ZNF468, NRG2, TNS2, ATP5ME,
SECISBP2L, RASL10A, ASIC1, IFFO2, PLA2G15, NLRX1, PCDH18, C1orf53, APOL2, CRLF1, CD86, PXDNL, PLEKHG6, KLHL27, ACTR8, SCML1, UBALD2, NKD1, IRGQ, GADD45B, PKN3, NGF, ZNF304, TINAGL1, ARID5A,
RIGI, RFT1, TNFRSF10D, DEDD2, IFITM2, UQCR11, EPHA4, RGS7BP, TIMM44, CYB561D1, CAMK2D, UGGT2, IGFBP5, RAI1, TOR3A, LMF2, TLK2, SLC19A3, PLPP3, HAGHL, STX1B, INKA2, PCDHA9, ZNF446, TBCC,
AMH, PEX10, UBXN8, CCDC192, ADAM10, ZNF254, TNFAIP2, GPSM3, IGSF10, CA4, ZNF518A, ACP5, SACK1G, HNRNPF, GALNTL5, ZFAND6, RPF2, ADGRB2, CLCN5, TICAM2, SPNS1, CLCN2, ZNF143, FILIP1, CCDC88B,
ZEB1, RPA3, CLBA1, SLC25A3, TBX19, SMG9, ABCB4, ADM5, HSPA1B, CDC50B, ZNF77, TIGD1, SWSAP1, H3C8, PPP1R35, BBS1, GZF1, JUND, ZSCAN26, BTG2, PROS1, ADCY7, RAB29, PRELID3B, CFAP221,
SLC44A3, RELL2, TEX46, LRFN1, ABCC10, CLGN, PRICKLE1, LZTS1, BMI1, PLXNA3, CYP2S1, EFHB, SCN3B, C1orf50, ALKBH2, COL28A1, MYO1C, MAD2L1BP, PLXNC1, FRMPD4, DDIT4L, ZNF543, RCBTB2, PCDHB15, CRYGD,
CHD1L, COG6, RILPL1, TMEM254, B3GNT7, TAGLN3, MYPOP, GGNBP2, PM20D2, CRELD2, SCD5, ZNF823, ZFYVE1, TMED5, ZNF174, TK2, CTSH, PIGB, WDR49, FAM185A, SPR, RIMS1, CFAP418, SLC9A5, LYSMD4,
IFI27L2, TWF2, ZNF740, CHRNB1, GNMT, MANSC1, C19orf81, ABHD14A, XKR5, BTBD18, GON7, PGLYRP4, EVA1B, RIBC2, KCNH5, WDR31, GANC, TRMT10A, C3AR1, SLC25A36, PMFBP1, ZCWPW2, PIDD1, ZNF177, SCYL1,
EXD1, ITPR3, SMIM11, LIN7C, STAM2, H3C6, MSRB3, MYOM2, CCDC32, C1R, CCDC24, P2RX5, GDF3, TMPRSS2, OPRD1, SNCB, MICA, RFLNB, MCOLN1, NBPF12, RIOX1, TIMM10B, KAT2A, TCTN2, SOX10,
FUT4, THBS3, EHD3, CAMK2N2, SRR, PDZRN3, TRIM9, SYT15B, AGAP4, STXBP2, CREB3L1, BRMS1L, EPAS1, PNISR, HCST, GEMIN7, CPHXL2, STMP1, C4orf36, IKBKE, ABI3BP, POLR3B, MLST8, C16orf95, ARHGAP26,
TFPI2, YES1, GNRHR, ABLIM1, HECW2, YAP1, PAK4, CCNE1, SHISAL2B, NPHS1, RECQL5, ABCB8, DDX24, B3GNT2, SNAI3, SPATA17, METTL6, PRICKLE3, DNAH9, MAP6, SPAG8, COASY, CFAP69, ZNF37A, BMPR2,
NBPF15, CDC42SE1, ZNF599, SHOC2, SGK2, ZC3H14, CAPN12, RAB11FIP5, ZDHHC6, IPPK, RPUSD3, SP100, SLC35E1, DGCR8, LNPEP, KIF25, CYP39A1, FAM241A, STAP1, PROSER2
